Organism: Homo sapiens
Source: Harmonizome dataset LINCS L1000 CMAP CRISPR Knockout Consensus Signatures
Set type: gene perturbation
Association: gene-gene associations by differential expression of gene A following perturbation of gene B
Measurement: gene expression by L1000 assay

Increased expression (250):
SERPINF1, TMEM158, ADORA2B, TIMP3, S100A2, POSTN, RXRA, KDM5D, TIMM22, TMEM14A, ALDH3A2, IMPA2, PCNA, SKP2, GSTA4, ITGAE, KIF20A, BCHE, SUB1, PCLAF, MKNK1, ENC1, CXCL9, CHP1, SELENOP,
COPS7A, CD84, EIF1AY, TIPRL, SDC2, CSRP3, BIRC5, COLEC12, HOPX, DPYD, POLE2, SNRPB, RNASE1, RAD23B, GBP1, COL5A1, PRC1, IFNAR1, CCR1, DUT, PTPRD, ENO2, FASN, COL3A1, RAPSN,
KRT6A, CCNA2, RHOA, MEX3D, ITGB3BP, SLC25A11, GCLC, IL2RB, HPGDS, SLC2A4RG, FAM3C, GAS1, GINS1, LMNB2, PRF1, DAPK1, SAMSN1, SPRY1, PKM, SRC, DDX3Y, EZH2, H2AZ1, GLO1, NR2F1,
RPA3, HMGB3, ELP1, DENND2B, THAP12, PGAM1, BCAT2, CNN3, RANBP1, DHFR, HS2ST1, TRIB2, PRMT1, NT5DC2, MMP12, S100A9, GRAMD4, LMNB1, SRSF1, PMP22, IDO1, NDUFA6, GUCY1B1, S100A8, GGA1,
COX16, TSPAN6, GLUL, CD14, MS4A6A, UBE2M, EML3, SELENOF, EFNB2, ANGPT1, TSPAN5, NPR3, NREP, TPM4, CAPZB, DLGAP5, MCM6, FJX1, TOP2A, LRRC40, SLC1A3, MAD2L1, MCM5, CD2, DCK,
TSPAN12, RAD23A, KLHDC3, IPO5, CHST2, HS3ST1, RBM3, ADAM9, APOBEC3G, TK1, ELP5, COL1A2, GSAP, CASP1, SPTSSA, FEN1, RBFOX2, NYNRIN, SPRR1B, CD300A, CHI3L1, KRAS, BRIX1, LSP1, TNC,
FAM30A, BSG, FGFR3, LGR5, HMGCS1, KRT5, LBR, LOXL1, SLC6A8, NUSAP1, HMGB1, AURKB, TMED7, PHACTR2, SHOX2, GNG10, ACTL6A, PAXIP1, NDUFB6, PSRC1, ZNF274, PTK7, ZWINT, UBA2, STMN1,
COPS4, DPM3, FAM234B, HPGD, CLEC7A, CREB1, CNTNAP2, MDFIC, SDHAF3, CAMK1, ANP32A, MAP3K8, HDAC2, CYFIP1, TTC38, CD164, PCNX4, CXCL10, UAP1, XYLT1, NPTN, EPHB3, VCAM1, SLC47A1, ALDH3A1,
SKIC3, HCLS1, HOXB2, MFHAS1, HNMT, TMX1, ATP11B, GZMB, KDELR1, SPON1, DNAJC24, MCOLN1, MMP1, TUBB2A, RRAGA, GTF2A2, PSMD3, CLCA1, SFN, CCND2, PPFIA4, TIMM17A, ACTN4, MAP7, NAGA,
F2R, KANK2, CDC20, CHKB, RPS4Y1, DMPK, CCR5, CSTF3, NSMF, PTTG1, PPP3CB, SEC23A, CA9, RAB27A, KDELR2, ANGEL2, ARFGAP3, RBX1, FXYD6, SMAD7, CD8A, SPART, CD9, SLC30A5, SLC23A2

Decreased expression (250):
HSPA1A, CDKN1A, CHAC1, HSPB1, IFI27, BIRC3, ISG15, TFPI2, ANXA1, SCUBE2, CXCL2, ATF3, SLC18A1, EPCAM, MT1X, HSPH1, CXCL8, CXCL12, TFF1, MX1, HSPB8, LCN2, LGALS3BP, ADD3, ISG20,
VNN1, EEF1A2, FGF13, MT1F, ADIRF, CYBA, TSPAN8, RPS27L, AZGP1, COL14A1, CCL20, BHLHE41, LSM5, DEFB1, NTRK2, SLC1A1, MAP4K4, RNASET2, TAC1, UCP2, STC2, STC1, TIPARP, HSPA8, CRYAB,
IFIT1, PDCD4, S100P, LAMP1, MT1G, MGLL, GARS1, NT5E, MKNK2, SP110, GPRC5A, SMAD3, GPM6B, SH3YL1, G0S2, TM4SF1, DDB2, KCNJ16, RRAGD, SERPINA3, CSGALNACT1, ASNS, CFD, INPP4B, RND3,
MAP1LC3B, MT1HL1, IFI6, TCN1, ALCAM, MT1H, TOB1, GULP1, SERINC5, TRIM22, IL6, AKAP12, FOSB, MT1M, MYO1C, PLA1A, HERC6, MFAP3L, APOLD1, PLAAT3, CDH1, H2AC6, ITIH5, SP100, CSRP2,
TM9SF3, CCN2, MT2A, PROM1, NUDT4, ATIC, ANXA3, ASS1, DNAJB1, ELF1, MDK, NUDT9, AREG, RPS26, ODC1, SRPX, ACKR1, MVP, SPINK1, TSC22D1, ARHGAP29, S100A10, HMGA1, EGR1, LAMC2,
EIF5B, OGA, INAVA, PMEPA1, DAXX, PIK3IP1, TRIP12, SORL1, POLDIP2, VAMP8, IER5, SELE, QPRT, TTC39A, ZNF165, CAB39, TP53I3, PRR13, FAM111A, SGK1, SNHG32, CFB, LINC00623, LRRFIP1, NOLC1,
ABAT, CXCL5, RIPK2, MTIF2, SPR, XPNPEP1, MYO1B, ARNT2, SARAF, TNIP1, OSBPL9, WIPI1, TCIM, MID1IP1, IGF2BP2, IGF1R, HTATIP2, CYP1B1, XBP1, TNFRSF10B, S100A11, EEF1D, SLC6A14, ZFP36L2, FXR1,
GPRC5B, ZMAT3, LMO2, TRANK1, DOCK9, FA2H, HOMER1, PRSS3, PARP12, GBA1LP, MALT1, NPTX2, TGFA, TM9SF2, ETFB, L1CAM, FEZ1, RPS6KA2, HMOX1, LEFTY1, CRISP3, NUDC, SULT1C2, NT5C2, PLLP,
GAREM1, MFSD1, PEBP1, TUBB2B, CALB1, DDIT4, CD55, ARL4A, ATP6V0B, OFD1, WDR45, LY75, BID, SLC30A1, PPP1R16B, RBM34, CCNG1, SYT1, RABEP2, F2RL1, PDZK1IP1, MSLN, ZNF423, ROBO1, EGR3,
ICAM2, SQSTM1, LGALS4, YPEL5, IFIT3, DDX21, VWF, DDIT3, IER3, HECA, CCND3, DKK3, DDX42, CYP4B1, MBNL2, DHRS2, NADSYN1, HSPD1, CH25H, HSPA6, CLEC11A, ZBTB16, GRB14, MRPL18, XIC

Gene list: HTR1A
5-hydroxytryptamine (serotonin) receptor 1A, G protein-coupled. This gene encodes a G protein-coupled receptor for 5-hydroxytryptamine (serotonin), and belongs to the 5-hydroxytryptamine receptor subfamily. Serotonin has been implicated in a number of physiologic processes and pathologic conditions. Inactivation of this gene in mice results in behavior consistent with an increased anxiety and stress response. Mutation in the promoter of this gene has been associated with menstrual cycle-dependent periodic fevers. [provided by RefSeq, Jun 2012] (NCBI Entrez Gene Database, 3350)
Link: https://ncbi.nlm.nih.gov/gene/3350
